BCL3 (DataSet_03_336)
Homo sapiens, KnockTF

Method: differential expression after knockdown or knockout of a transcription factor or cofactor; direction is not given

Most changed genes, in the source's order (500):
HMOX1, GLO1, FKBP1A, PPP2CA, TCEAL9, G3BP2, VPS26A, HEBP1, PGAM1, IL1B, DPY19L1, CDK6, TMEM59, DAZAP2, ST8SIA5, CPNE3, PRKAR1A, PLAU, AQP9, MPRIP, LIPA, IGFBP1, KIF20A, PGAM4, NDP,
F3, WDFY1, PAQR3, HIBADH, MLLT11, FAR1, CEMIP, SERBP1, BECN1, RRM2, VOPP1, ATP6V1G1, DNAJA3, LRRC58, MTX3, SLC35B1, PSAT1, USP5, COL1A2, RAB5C, UBXN1, TNFRSF21, DIAPH1, CCDC32, SLC11A2,
CRIP2, COX20, KAT2B, DUSP5, IL6, NGF, VMA22, TCEAL7, YARS1, SCML1, BMPR2, ANKRD39, DSG2, EIF4A1, BIRC5, TOR1B, AIDA, PALMD, RACGAP1, CLPTM1L, TANGO2, CAP2, OCRL, STX3, POP5,
LAPTM4B, TMEM245, ZMPSTE24, GALK1, ATP6V1B2, SH2B3, C1orf54, SLC2A1, RAB8B, AFF4, STOM, IRF2BPL, CSF2, TIPE3, STARD3NL, CAPZA2, LPXN, EPAS1, SERTAD2, SLC30A7, GPR68, NR2F1, NPC1, SPRED1, FKBP4,
ARL8B, CDC42EP4, ABCF2, RNF112, KLHL42, MAPK3, LAPTM4A, PAPPA, PTGFRN, MRPL53, CTDSPL, STX1A, FPR1, E2F2, PEX19, RHOBTB3, KCTD12, TGM2, APOBEC3B, EFR3A, HBEGF, RNFT1, LMBRD1, IL11, CDC25A,
MCFD2, CD44, SPRYD7, ZDHHC13, DAP, GNG12, CXCL8, GNG11, CCN3, SLC12A2, MT1X, DOLK, GPAT3, IFI44L, MAP4K2, CRACR2B, THAP10, PSEN2, SLC25A1, BAZ1B, ZNF271P, SNX7, WDR77, AK3, SERINC3,
LRP11, HLTF, MT1G, FBXO21, SLC30A9, AASDHPPT, BCL3, MCM6, DHX33, RFX5, CAMK2N1, KLF2, ARIH2, SYT11, HSPA5, DNAJB6, SMARCC2, TNS3, CAND1, GNA12, HES6, RAP2C, RALY, COPRS, RPAIN,
APPBP2, AHNAK2, SIGLEC15, BAP1, PCBP1, TBC1D19, MED14, TRIM5, CKLF, PCDH17, FTH1, RRAD, PDCD2, ACOX2, IRAK1, SLC25A12, RASSF7, ELL2, KANK2, ABCB10, RNGTT, TOLLIP, ISG15, SPHK1, TRIQK,
MFAP1, PRKAG2, SGSH, FERMT2, KIF11, PTAR1, SLC16A2, POLE2, DOCK10, PIGY, NAV2, STAU1, OAT, HAS1, EEIG2, SLC43A3, ETS2, HIPK2, CALM1, H1-0, CDH13, CAMK1, GIT1, TRIM8, PCNX4,
NETO2, PALS1, EIF4E2, HIRIP3, CENPM, MAOA, TMT1B, RDH5, MLPH, MPLKIP, CLEC11A, FAM217B, SPATA20, ABCA1, GDI1, NR2F6, TCEAL8, P2RX6, APBB1IP, C3orf52, ERRFI1, FAP, POLE4, GNPDA2, DRC4,
SDSL, PSMD2, ADIPOR2, DCTN5, ANKRD35, YTHDF1, RSL24D1, NCAPG2, LOC644936, COL5A1, EIF4EBP2, SERPINB2, BEX2, DDIT3, HJURP, PIP5K1C, MOB4, ITGA5, WIPI1, TIMP4, PDPN, PIGO, SLC38A1, CSF1R, RPSA,
MKI67, KEAP1, NEK2, CRADD, CDC50A, GMPS, ADGRG1, DHDDS, FAM216A, GNA11, POLR2A, GPAM, MFN2, IDH3A, RRAGD, DIP2B, NDRG1, CENPF, HLA-DRA, ACTA2, NR0B1, TSPAN31, TCTA, DPYSL2, ATP9A,
NANS, AIF1L, PRIM1, GLRX, ETV5, CCDC106, IARS2, CPA4, SUPT16H, HLA-DPA1, ENAH, ZMYM6, VGF, STEAP2, ATP1B1, IRX3, TMEM116, FAM111A, E2F5, BNIP2, PCGF2, HINT2, CRABP2, PRMT3, PLTP,
ATAD2, DBNDD1, MUM1, TINF2, RBPJ, SSBP2, CNOT2, SERP1, GNA13, CCDC74A, DYRK1A, WWC3, CCNYL1, HDDC3, PCOLCE, NUFIP2, SLC39A6, CLIP3, SLC25A13, HLA-DMB, ZDHHC23, YAP1, OXCT1, TOP2B, UBL3,
CHIC2, SPARC, TAF15, PNMA2, LRRC20, HMGN2, SKP2, GAMT, ACTR1B, CRIM1, PTGES, ITGA2, CBR3, SPP1, MT1A, YRDC, ZNF536, WNT5A, HLA-DRB5, PPP4R3B, BIRC2, YIPF6, ABHD17C, CYFIP2, SPG21,
MOAP1, CNIH4, HPS3, ATP6V0E2, PI4K2B, GSTM1, RPL23A, SLC2A6, MGLL, VGLL3, STK40, LEF1, TMEM14A, CYB5B, TIMP2, KIF5C, SMYD2, BEX3, ATP23, CTDSP1, MIEF1, PSME2, ZFP91, TCEA1, SLC29A1,
PIERCE1, ALDH1A3, CLINT1, TPD52, TRMT5, KIF7, BEX1, LOXL3, ASCC1, LLGL1, BLOC1S1, SAMD9L, SLC25A43, RIN1, PHYH, GPR137, PAFAH1B3, IFI27L1, PCYOX1, DERL1, MYL9, HSPA1B, ICMT, INPPL1, FOXF1,
GNB5, HS1BP3, SAPCD2, ASS1, EIF2S2, C5orf24, MTCP1, TK1, FBXO32, STAU2, P3H2, GYG1, ARHGEF10, PID1, SLC7A5, BOLA3, PSMD7, PDRG1, EBP, RAVER2, MCM3, GNAQ, CPEB4, POP7, C14orf132,
NFIB, MED22, RPIA, CTSD, BCL2L1, CCDC47, TRAK2, GMPPB, OSTC, RNF11, PNKP, CLPP, ZDHHC7, PRKAA1, DUSP18, GBA1, GPNMB, PLPPR4, CCDC24, LRRC49, UST, TMEM109, POP4, PAMR1, SYT13,
STEAP3, ATAD1, ANXA8L1, RIMS3, FCRLB, NICN1, PAICS, TCEAL1, SAC3D1, MEX3C, KIF3B, ATOH8, ARHGAP22, BTBD2, PACSIN3, DCAF16, ANKFY1, THEM6, DAAM1, EVA1C, RFC3, CBL, TSEN2, MT1F, TSHZ3
